CPC006 RMUGS 6H-geldanamycin-10.0
Homo sapiens, Enrichr library LINCS L1000 Chem Pert

Set type: genes differentially expressed after treatment with a drug or compound
Resource: https://clue.io/

Up-regulated or higher (57):
- ADGRB1 (adhesion G protein-coupled receptor B1)
- ALG12 (ALG12 alpha-1,6-mannosyltransferase)
- APOOL (apolipoprotein O like)
- ATG4B (autophagy related 4B cysteine peptidase)
- AURKA (aurora kinase A)
- BAHD1 (bromo adjacent homology domain containing 1)
- BSPRY (B-box and SPRY domain containing)
- C5 (complement C5)
- C6orf62 (chromosome 6 open reading frame 62)
- CCND2 (cyclin D2)
- CDC16 (cell division cycle 16)
- CDV3 (CDV3 homolog)
- CENPC (centromere protein C)
- CHAT (choline O-acetyltransferase)
- CNGB3 (cyclic nucleotide gated channel subunit beta 3)
- CNOT3 (CCR4-NOT transcription complex subunit 3)
- COG7 (component of oligomeric golgi complex 7)
- CRISP3 (cysteine rich secretory protein 3)
- CRK (CRK proto-oncogene, adaptor protein)
- DICER1 (dicer 1, ribonuclease III)
- DVL1 (dishevelled segment polarity protein 1)
- EML3 (EMAP like 3)
- EPOR (erythropoietin receptor)
- FAH (fumarylacetoacetate hydrolase)
- HNRNPH2 (heterogeneous nuclear ribonucleoprotein H2)
- HSP90B1 (heat shock protein 90 beta family member 1)
- HSPH1 (heat shock protein family H (Hsp110) member 1)
- IGHM (immunoglobulin heavy constant mu)
- IL17RC (interleukin 17 receptor C)
- INTS9 (integrator complex subunit 9)
- INVS (inversin)
- JUN (Jun proto-oncogene, AP-1 transcription factor subunit)
- KAZALD1 (Kazal type serine peptidase inhibitor domain 1)
- KIF20A (kinesin family member 20A)
- KRIT1 (KRIT1 ankyrin repeat containing)
- LGMN (legumain)
- LIMK2 (LIM domain kinase 2)
- MELK (maternal embryonic leucine zipper kinase)
- MTHFD2 (methylenetetrahydrofolate dehydrogenase (NADP+ dependent) 2, methenyltetrahydrofolate cyclohydrolase)
- MVB12B (multivesicular body subunit 12B)
- NR0B2 (nuclear receptor subfamily 0 group B member 2)
- NREP (neuronal regeneration related protein)
- PDE4DIP (phosphodiesterase 4D interacting protein)
- PHGDH (phosphoglycerate dehydrogenase)
- POLG2 (DNA polymerase gamma 2, accessory subunit)
- PRAF2 (PRA1 domain family member 2)
- RARB (retinoic acid receptor beta)
- RITA1 (RBPJ interacting and tubulin associated 1)
- RNH1 (ribonuclease/angiogenin inhibitor 1)
- RPL39L (ribosomal protein L39 like)
- SLC25A46 (solute carrier family 25 member 46)
- STIMATE (STIM activating enhancer)
- TADA3 (transcriptional adaptor 3)
- UBE3B (ubiquitin protein ligase E3B)
- ZNF586 (zinc finger protein 586)
- ZNF821 (zinc finger protein 821)
- ZNF83 (zinc finger protein 83)

Down-regulated or lower (39):
- ALOX5AP (arachidonate 5-lipoxygenase activating protein)
- ANKRA2 (ankyrin repeat family A member 2)
- AP3S2 (adaptor related protein complex 3 subunit sigma 2)
- BABAM2 (BRISC and BRCA1 A complex member 2)
- BNC2 (basonuclin zinc finger protein 2)
- CA4 (carbonic anhydrase 4)
- CACNG4 (calcium voltage-gated channel auxiliary subunit gamma 4)
- CACNG5 (calcium voltage-gated channel auxiliary subunit gamma 5)
- CARMIL1 (capping protein regulator and myosin 1 linker 1)
- CCDC33 (coiled-coil domain containing 33)
- DCPS (decapping enzyme, scavenger)
- DICER1 (dicer 1, ribonuclease III)
- DLEC1 (DLEC1 cilia and flagella associated protein)
- ELOC (elongin C)
- FOXG1 (forkhead box G1)
- FPR2 (formyl peptide receptor 2)
- GJB3 (gap junction protein beta 3)
- HDAC6 (histone deacetylase 6)
- HERC4 (HECT and RLD domain containing E3 ubiquitin protein ligase 4)
- HIC2 (HIC ZBTB transcriptional repressor 2)
- HSPA1A (heat shock protein family A (Hsp70) member 1A)
- P2RY2 (purinergic receptor P2Y2)
- PHKA2 (phosphorylase kinase regulatory subunit alpha 2)
- POLR1HASP (POLR1H antisense, pseudogene)
- RAB3GAP2 (RAB3 GTPase activating non-catalytic protein subunit 2)
- RGS10 (regulator of G protein signaling 10)
- SMC3 (structural maintenance of chromosomes 3)
- ZNF839 (zinc finger protein 839)
- ZNF84 (zinc finger protein 84)
- ZNF93 (zinc finger protein 93)
- ZNHIT1 (zinc finger HIT-type containing 1)
- ZNRF4 (zinc and ring finger 4)
- ZP2 (zona pellucida glycoprotein 2)
- ZPBP (zona pellucida binding protein)
- ZRSR2 (zinc finger CCCH-type, RNA binding motif and serine/arginine rich 2)
- ZSCAN12 (zinc finger and SCAN domain containing 12)
- ZSCAN16 (zinc finger and SCAN domain containing 16)
- ZYX (zyxin)
- ZZEF1 (zinc finger ZZ-type and EF-hand domain containing 1)
